Gene set: CPC013 VCAP 6H-BRD-K97764662-10.0
Species: Homo sapiens
Database: Enrichr library LINCS L1000 Chem Pert
Set type: genes differentially expressed after treatment with a drug or compound
Resource: https://clue.io/

Up-regulated or higher (24):
ADAMTSL3 AHCYL2 APOC1 APOE ARHGAP28 ARHGEF7 ATIC BAIAP2 CA12 CCKBR CD55 CLCN7 DSG2 DUSP14 EP400 FAM184A FN1 H4C4 NAXD NOTCH1 PKP3 PLS1 SPACA9 TMCO1

Down-regulated or lower (7):
- HOXB8 (homeobox B8)
- HSPG2 (heparan sulfate proteoglycan 2)
- IFNA14 (interferon alpha 14)
- KCNA2 (potassium voltage-gated channel subfamily A member 2)
- NUDT7 (nudix hydrolase 7)
- PHC1 (polyhomeotic homolog 1)
- TBC1D9 (TBC1 domain family member 9)
